Set: Baf Yields Intra-Complex Lethalities GSE108388 7
Species: Homo sapiens
Database: Enrichr library RNAseq Automatic GEO Signatures Human
Study: GSE108388
Set type: genes differentially expressed between conditions of a GEO RNA-seq study

Up-regulated or higher (250):
LRRC31 TOMM7 CGAS DYNC1I1 LMO1 KIF17 PTBP2 SLC35F1 EDEM2 GNAO1 CPE CTSL VSNL1 CLDN1 MFAP2 ZSWIM5 PDE5A MECOM QPCT EGLN3 PPM1H AFF2 SH2D5 STEAP1B ELOVL6
POLR3G SLC29A1 TMT1A ADCY1 SAMD4A MYEF2 ATP2B3 CELSR3 ABCA3 YIPF4 NPW TFAP2C CYFIP2 PTH1R PARP8 ENPP1 DYNC1I2 UNC13A SLC19A3 RAD51AP2 MGMT BCL6 HPGD PINK1 TPD52L1
LDLRAD3 RBM24 RAB30 MPP2 ITM2A TRIM54 ARHGAP4 ACBD7 GABRD MYRIP ADAM11 RBP1 CRLF1 GOLIM4 BCHE HECTD2 ITM2B CPLX1 SLC1A6 SLC7A3 BEX3 PAM ASRGL1 RND2 TUBB3
NKX2-1 DHCR7 FCGRT OSMR PAPSS2 PMP22 EYA1 VIT CD200 RASAL2 STRA6 ENPP4 LBH SH3KBP1 GABRB3 POU4F1 MGAT4C PNMA6A FAM81A ITGA6 PPP2R2B FHOD3 WDR41 NXPH1 SNAP25
TMEM35A PRLR CACNA2D1 FOXP2 TCEAL9 PROS1 SEMA6D PDE11A CLMN RAB36 GIPC3 SYTL4 CD24 TMX4 IL15RA SLC30A6 POU5F1 GNPTAB SLC17A9 CCDC33 MTFR1 PRKCI GABRA5 ESRRG ARNT2
B3GALT1 TUNAR ETS1 ALDH1A3 ASPHD1 COL1A1 PRPS1 CCPG1 RAB39A HOOK1 CNR1 CACNA2D2 MEF2C EFR3B CRACD TAL1 RGS14 NCOA7 PLPP1 APOE ABCA5 GRAMD2B SLC27A2 INO80C PDGFA
CPVL FBXL7 MAP2 IDO1 LACTB CFAP20DC HMX1 MMP24 ELMOD1 NQO1 RCOR2 ITGA1 AC002398.9 ANK2 GALNT13 PTPRU CNTN1 SPARC SLC47A1 PTPRS PRKAG2 CSMD1 TBC1D23 INHBB FRMD4A
LHX9 DLG2 PNCK CHST6 EPHA6 DTNA DCPH1 NUAK1 APH1B TMCC2 DOCK4 KCNQ1 RELN SLITRK2 NKX2-4 NELL2 TP53INP2 NFASC EPHA7 ADAMTSL4 MLLT11 CYBB RADX DMRTA1 FGF13
NEURL1B GCNT1 SYT7 SPAST ARHGAP6 SNTB1 TC2N CHN1 SLC16A14 CEP126 RNF150 GGH ESRRA FBXL16 GAB2 MAPT CACNA2D3 REEP1 GRM8 ALCAM PLA2G3 RPL22L1 CCDC3 MAPK15 NAPRT
SIPA1L2 FBLN5 GLB1L3 TUBA1A RFLNA FOXD3 TSPAN5 MYOM1 RPRM XK PPP3CC MYRF PCDH19 ASPH PHLDA1 SFRP1 SNX19 FA2H CD36 RUNX1T1 HHIP PODXL2 CNTFR LGALS1 DEPTOR

Down-regulated or lower (250):
FOXF1, PRAME, ARHGEF6, MYBPC1, BST1, TCEAL2, DCLK1, ARHGAP36, ZNF441, PPIP5K1, NEXMIF, PABPC1, ARAP1, YWHAG, TFPI2, STX18, ARHGEF34P, BDH1, SETBP1, OLFM3, HMGA2, CCND2, ZDHHC15, PTPN3, DAAM1,
JAKMIP3, FASTKD2, GSDMD, SLIT2, JAM2, S100A6, TUBA4A, SYK, GREB1L, ATAD3A, PLAAT5, THSD7B, GALNT5, NMNAT2, KCNN3, NAP1L2, GLYATL2, SLC2A1, MME, CDC25A, STXBP2, TAFA5, CHST15, SLAIN2, ZNF660,
MT1M, ANKLE1, ADPRH, MAF, IRAK3, FUT9, NRIP1, ABTB3, IRF8, KIFAP3, APOBEC3C, DDX24, NALF1, ZNF32, ACADL, RAB2A, GPM6B, AK4, PITX2, PLXDC2, RINL, LMO4, LAMB1, RRP1B, RRM1,
ZNF606, BAG1, ALDH1L1, NANS, ZNF22, UNC79, NID1, CDH6, ALDH1A2, TAGLN2, DIRC3, SYNCRIP, DDR2, AHR, LGALS8, SLITRK5, VWA5B2, FXYD6, PLEKHG4, HCK, GLI3, B4GALNT3, QSOX1, SLC25A48, DCAF12L2,
TAFA4, HOXD13, KLHL29, DCHS2, STAG1, EHD3, STAC, CAPN6, LYL1, DPYSL4, ZNF544, EFS, CNTNAP2, ZYG11A, GNG11, ESRP1, TSPAN3, ZNF608, POLR2F, PGM5, PRICKLE1, SLIT3, KCTD12, GUCD1, ARHGAP44,
SLC43A3, ALX4, VCAN, TRO, APOBEC3B, PRNP, PRRX1, ZP3, UCP1, IGSF1, PDGFC, ODC1, PLAG1, DMRT3, GLIS3, SETD7, KIAA0040, SDK1, FBXO17, DIPK2A, RTRAF, HIGD1A, AMOTL1, IFI16, ZNF736,
CLIC4, ARHGEF5, GASK1A, PGR, NPNT, BSG, TRPC4, ARMH4, LPIN2, CCKBR, ZNF841, DUSP26, IL12RB2, TRIM44, CENPVL1, GRIK2, AMBN, PXDN, IGSF10, NAV1, WIPF3, ARHGAP42, FSTL1, HAPLN4, HMGB2,
CCDC80, CHCHD7, BMP7, ANK1, NMI, FRMD4B, TMEM132E, PROM1, NRROS, FAM111A, FZD10, IFI30, SOX21, ITPRID2, TMEM47, HNRNPUL2, CRYGD, RTL8B, ADAMTS12, MAP1A, ACTG2, EPB41L2, COL5A2, COL19A1, FAM124B,
RP11-141O19.1, RPS6KA6, CHMP4C, SYT11, HOXB6, PRKAR1B, CA8, CD70, NRIP3, G3BP2, RPS3A, GPT2, TRANK1, UBE2E3, COL14A1, TCEAL8, CELF2, PDE10A, IKBKE, CXCL16, SYPL2, POF1B, COL11A1, NPTX1, MT1F,
WNT3, NSG1, STING1, NIPAL4, GRIA2, GREB1, LRRTM3, POSTN, CEP78, MPDZ, BNC1, SERPINF1, CCDC50, PRDM1, DTX1, SULF2, LAMA2, SOCS2, CKMT1B, SHMT2, HCLS1, SLC39A11, KIF5A, KCNQ2, LAMA3
